# CCT-244747

Organism: Homo sapiens
Source: Enrichr library LINCS L1000 Chem Pert Consensus Sigs
Set type: genes differentially expressed after treatment with a drug or compound
Resource: https://maayanlab.cloud/sigcom-lincs/#/Download

Up-regulated or higher (243):
ABCG1 ABHD4 ACOT9 ACSL5 ACTA2 ADAM8 ADO AGR2 ALCAM ANXA1 ANXA10 ARHGAP29 ARHGEF2 ARMCX3 ARMCX6 ASF1A ASNS ATP2B1 ATP5F1E ATP5IF1 ATP8B1 BDNF BEX3 BIRC3 BTBD1
BTBD3 C4BPB CALML5 CASP8 CAVIN3 CCL17 CCR7 CD1B CD40 CD55 CD59 CDC42 CDKN1A CDKN2C CDKN3 CEBPG CEMIP CHAC1 CIB1 CLCN4 CLEC2B CNIH1 CNIH4 COMMD8 COMT
COXFA4 CSF2RB CSTA CSTF2T CTBS CXCL5 CXCL8 DAD1 DDB2 DDIT3 DGKZ DHX32 DIP2A DKK1 DNAJA3 E2F2 EAPP EFHC2 EGR2 EIF1AX ENO3 EVI2A F2RL1 FABP4 FADD
FAS FASTKD3 FEZ1 FLG FSCN1 FZD6 GADD45A GALC GMFG GNG11 GNG5 GOLGA8H GPX7 HAL HINT1 HLA-DOB HMG20B HMGCS2 HOXB7 HOXC6 HOXD1 HS2ST1 HS3ST1 HSD17B2 HTATIP2
ID2 IFI27 IFI6 IFT25 IGFBP2 ITPRID2 KANSL2 KRAS KRT10 KRT14 KRT17 KRT34 KRT81 LARP6 LCP1 LGALS1 LIMS1 LMO4 LPL LSM5 LY75 MAGEA3 MAGEA6 MAMLD1 MAP3K7CL
MAP7 MFAP3L MGAT2 MICAL2 MMP1 MOB4 MT3 MYO6 MYRF NDE1 NDUFB1 NDUFB5 NECTIN3 NFATC3 NNMT NOTCH2NLA NRBF2 NRGN NXT2 OMG PBLD PCSK6 PDGFA PDGFC PFDN4
PLEKHB1 PLPP2 PNMT POSTN PPARG PPCS PPP1R2 PRAME PROM1 PRSS21 PRSS3 PSAT1 PSPH PTGS2 PXMP2 RABGGTB RAMP1 RAPGEF5 RASGRP3 RBM3 RCHY1 RCN2 RELB RNF128 RPA3
RPS17 RPS27L RRAS2 RSL24D1 RWDD1 S100A10 S100A4 SDC4 SEC11A SEL1L3 SEMA5A SEPHS2 SERP1 SERPINB5 SERPINE2 SESN1 SFXN3 SGPP1 SH3YL1 SHMT2 SKAP2 SLC20A1 SLC33A1 SLC38A1 SLC38A2
SLC3A1 SLC75A1 SNAI2 SNAP23 SORBS3 SOX9 SPATA20 SPIB SPINK1 SRGN STC2 TAGLN2 TCEAL9 TDO2 TESC TIMM17B TIMM9 TIMP1 TM2D3 TM4SF4 TMEM204 TMSB15A TNFAIP6 TNFRSF10B TNFRSF11B
TOB1 TRAPPC2 TRAPPC3 TRIB3 TSPAN12 TSPAN8 UBB UGT2B28 UGT8 UQCR11 UROS USH1C UXT VCPKMT XPOT ZNF160 ZNF22 ZNF721

Down-regulated or lower (248):
ARFGEF1, STOM, KIF1B, ZBED2, MYCL, SOBP, GPNMB, TUBB2A, AK4, CTSB, C1R, OGN, AKR1B10, EIF4G3, SFRP1, ST6GAL1, MPP1, TNS1, ADAMTSL3, CTSZ, MGLL, NBL1, EHBP1, AHCYL1, ENO2,
KRT15, PCNA, CENPU, HSD17B4, PLPP3, BRD7, COBLL1, PDK3, FBN2, PTPRD, TBX3, NR1H2, INSIG1, NUDT15, ZFAND5, RNF130, RPS4Y1, PSIP1, PGD, ZC3H13, BOP1, LAMB1, EPHB2, DDX10, CSGALNACT1,
CAP2, HK1, SPARCL1, ITSN1, MAN1C1, ISL1, KANK2, CD177, TLN1, MBP, EPHX1, KYNU, DUSP5, FGFBP1, PDGFRL, SERPINF1, CASP1, AUTS2, IGFBP5, SORBS1, GPX1, POP5, ANOS1, NRCAM, AOX1,
SLIT2, PBX1, CELSR2, RAB38, RBPMS, MDFIC, FGL2, CTPS1, PNMA8A, SELENOP, COLEC12, DACH1, SRC, FXYD6, PLAAT4, SEMA3C, SPARC, AKR1C2, COL4A6, CD14, BPGM, NOP53, PAK1IP1, UGP2, AEBP1,
CD163, SPTBN1, FIS1, MEIS2, ERLIN2, LRIG1, TTC3, PDE8B, AR, POR, TRRAP, TPM2, SLC24A3, HMGCS1, SPRED2, BLNK, MYH10, RHOBTB3, CUX1, MZB1, KDM5D, REEP1, MTUS1, FGFR1, BNC2,
CTSH, LCN2, ENPP2, OLFM4, WASHC4, TNNT1, HNRNPAB, MMP13, NUCLEOLIN, DST, PEG3, JUND, PTCH1, SETBP1, GPRC5A, DNTT, CCDC86, SPRR3, LTF, ADA2, PUS7, DBN1, HLA-DQA1, SERPINA1, FBLN1,
PTGER4, TNS3, UNC13B, RIMS3, SHOX2, KANK1, PUF60, AFF1, EIF1AY, SELENBP1, MPPED2, TNFSF10, PRKAR2B, BAG1, KCNK3, MATN2, LRP4, CASP10, FCGBP, LDOC1, CFB, AKR1C1, CLCA2, SCNN1A, L1TD1,
CILP, IFRD2, PCYOX1, FOSL2, ADH1B, PFKFB3, FBXO11, ISLR, GPD1L, SVIL, ABCG2, ADA, ACSL1, COPS7A, RGS5, MCM6, CDH1, LDB2, TRIB2, GLG1, LIN28A, ADGRA3, MAFB, XPO7, OPHN1,
MT1X, AKAP12, S100A9, MGP, EIF5A, FZD5, CAPG, MS4A6A, S100A8, ACKR3, SAT1, GCLC, PITX1, TSPAN7, CHGB, PDZRN3, PBX3, FHL1, C1QA, INSR, CES1, PARD3, PLOD2, INTS9, CYBB,
KRT13, TKT, TFAP2C, PRR5, RUVBL2, A2M, NANOG, NEBL, TUBB, ALDH1A1, GLUL, CAMK2N1, SCD, BEX1, C1QB, CRABP2, DHDDS, CD9, PALMD, CPM, ID4, ARPC1A, GPX3
